Gene set: BRD-K65786282_-666_NPC_24.0_h_10.0_um
Species: Homo sapiens
Database: Harmonizome dataset LINCS L1000 CMAP Signatures of Differentially Expressed Genes for Small Molecules
Set type: small molecule perturbation
Association: gene-small molecule associations by differential expression of gene following small molecule perturbation
Measurement: gene expression by L1000 assay

Increased expression (51):
MARCKS, GATM, CHL1, GLDC, PCTP, SLC75A1, NFKBIB, CRK, HDGFL3, SLC25A36, NETO2, OLFM4, TOP2A, IFI16, ETNK1, BBX, NR2F2, RHOBTB3, ARMCX3, FGFR3, NCK2, HERC5, CST3, PHLDA1, ID4,
ADO, XPO7, KRT14, BST2, OXTR, MCAM, CXCL12, MT2A, LMO2, ADCY1, IFITM1, MAP1B, EGR2, TFPI2, 1060P11.3, MARCKSL1, KIT, CDK4, NTRK2, IGFBP7, CCL19, C2CD5, LUC7L3, PPM1H, VCAM1,
TMEM47

Decreased expression (40):
DHRS3, HLA-DQA1, PPP1R3C, HLA-DMA, MRPS16, TP53I3, VTCN1, GAGE3, TMC5, SERPING1, PLPP1, RTN2, EGFL6, PDZK1IP1, COL11A1, FXYD3, CCNE2, CDC42BPA, KLK10, HLA-DQB1, ASS1, SLC16A1, ALDH2, ALOX5, S100A9,
CADM1, FHOD3, PLK2, YBX3, SOD2, IGL, IRS2, C1orf116, CYP4B1, RGCC, ATP1B1, PPOX, LCN2, ZNF395, KLK5
